# ticlopidine

Organism: Homo sapiens
Source: DSigDB
Evidence: expression signature from Connectivity Map microarrays

Up in MCF7 cells (22):
- ATF3 (activating transcription factor 3)
- CCL5 (C-C motif chemokine ligand 5)
- CHAC1 (ChaC glutathione specific gamma-glutamylcyclotransferase 1)
- DDIT3 (DNA damage inducible transcript 3)
- DDIT4 (DNA damage inducible transcript 4)
- DDX60 (DExD/H-box helicase 60)
- EGR1 (early growth response 1)
- GADD45A (growth arrest and DNA damage inducible alpha)
- GDF15 (growth differentiation factor 15)
- HERC5 (HECT and RLD domain containing E3 ubiquitin protein ligase 5)
- IFIT1 (interferon induced protein with tetratricopeptide repeats 1)
- INHBE (inhibin subunit beta E)
- IRF1 (interferon regulatory factor 1)
- MAFF (MAF bZIP transcription factor F)
- NFIL3 (nuclear factor, interleukin 3 regulated)
- OASL (2'-5'-oligoadenylate synthetase like)
- PMAIP1 (phorbol-12-myristate-13-acetate-induced protein 1)
- PPP1R15A (protein phosphatase 1 regulatory subunit 15A)
- RIGI (RNA sensor RIG-I)
- SLC7A11 (solute carrier family 7 member 11)
- TNFAIP3 (TNF alpha induced protein 3)
- VEGFA (vascular endothelial growth factor A)

Down in PC3 cells (9):
ALDOAP2 APP CYP1B1 PTGER3 SNAPC5 SPAG8 TNP1 XRCC4 ZNF440

Up in PC3 cells (19):
- ACTN2 (actinin alpha 2)
- CHI3L1 (chitinase 3 like 1)
- EEF1D (eukaryotic translation elongation factor 1 delta)
- FOXE1 (forkhead box E1)
- IDUA (alpha-L-iduronidase)
- IFIT1 (interferon induced protein with tetratricopeptide repeats 1)
- KNL1 (kinetochore scaffold 1)
- LAMA2 (laminin subunit alpha 2)
- MMP16 (matrix metallopeptidase 16)
- MUC3B (mucin 3B, cell surface associated)
- MX1 (MX dynamin like GTPase 1)
- RAB2A (RAB2A, member RAS oncogene family)
- RNASE1 (ribonuclease A family member 1, pancreatic)
- RPL14 (ribosomal protein L14)
- RPL38 (ribosomal protein L38)
- RPS10 (ribosomal protein S10)
- RYR1 (ryanodine receptor 1)
- SLC6A14 (solute carrier family 6 member 14)
- SPN (sialophorin)
